Organism: Homo sapiens
Source: Harmonizome dataset Tahoe Therapeutics Tahoe 100M Perturbation Atlas
Set type: drug perturbation
Association: gene-drug perturbation associations by differential expression of gene following drug perturbation
Measurement: gene expression by RNA-seq

Increased expression (100):
HDAC9, ENAH, HSPD1, ZNF292, TSC22D2, PEG10, PUM1, NFAT5, COL11A1, KMT2C, HNRNPU, PRTG, SMG1, MTF2, EEF2, RAPGEF2, ZFAND3, PPP1R12A, MKLN1, POTEF, ANXA1, STAG2, USP3, PUM2, CALR,
USP25, NFKBIA, ANKRD33B, BAZ1A, BMPR2, NCKAP1, TPM3, EIF4G2, PPP4R1, ELF2, MED13L, SMC3, PPP3CA, WDR43, RBM20, EPB41L2, H2AZ2, EPRS1, SRSF11, VAPA, PGAP1, EIF4G1, ADAM9, POU2F1, DYRK1A,
CHD1, FUBP1, OSBPL9, YES1, BMPR1A, BCLAF1, TRIO, CTNNB1, ATP5F1B, ACTN4, RSRC2, SNX3, DDAH1, PHIP, ZNF608, RPL7, POLR2B, CITED2, CDC73, XPO1, TBC1D12, SRP54, SRRM2, EIF5AL1, KIF1B,
RAB8B, SFPQ, CLTC, ASXL1, ITGAV, CCN2, MB21D2, NTM, NUP153, SMG7, SLK, TM7SF3, ZEB2, RHEB, MRPS30, SYNCRIP, ACTR3, QKI, HYCC1, SRPK2, DST, GSPT1, RPL3, HNRNPR, RPS12

Decreased expression (100):
CADM2, ERBB4, GAPDH, AHNAK, TMSB10, PCDH9, PTMA, HSPA5, PCLO, H1-0, TOP2A, UACA, ADGRL2, RBMS3, TPT1, HMGB1, RSF1, GPC3, BBX, RPL19, CTNNA3, RPS16, VIM, SGO2, RPL31,
PRELID2, ARHGAP15, TEX11, CENPF, RPLP1, MKI67, RPL23, NIPBL, ZC3HAV1, RAD51B, RABGEF1, RALGAPA1, RPL34, ERC2, IGF2BP2, MDK, PLEKHB2, EMP1, RPS8, TAX1BP1, ZBTB20, CAPZA1, NDRG1, BIRC6, CENPE,
ARHGAP24, AK1, CBX3, METAP2, RPL11, TMSB4X, TUBB, GBE1, ASPH, MYL12A, MORF4L2, CALM2, MEIS2, AGAP1, SMYD3, ARFGEF2, PCDH7, DEK, IMMP2L, ZC3H12B, ARL6IP1, CAMKMT, ABCA1, RPL35A, BRDT,
AKAP12, ROBO1, CUX1, CSMD3, TNFRSF10B, FN1, BPTF, SSR3, CAMK2D, PDIA4, CD55, S100A10, HNRNPC, RPL26, FTL, GOLIM4, SCLT1, ANKRD17, RTN4, DCBLD2, CDC42BPA, MARCKS, DSPP, ZFPM2, ANKIB1

Set: Voriconazole_NCI-H661
Voriconazole perturbation in NCI-H661 cell line (Tahoe Therapeutics)
